RP11-150O12.1-ASO_C013368_02-DEGs
Homo sapiens, Enrichr library FANTOM6 lncRNA KD DEGs

Set type: genes differentially expressed after knockdown, knockout, mutation or overexpression of the named gene
Resource: https://fantom.gsc.riken.jp/6/

Up-regulated or higher (476):
ABHD6, ABRACL, ABTB2, ACSL3, ACSS2, ADAMTS15, ADAMTS5, ADAT2, ADGRE2, ADGRE5, ADGRG6, ADGRL2, ADHFE1, ADIPOR2, AGBL2, AGTPBP1, AHDC1, ALAS1, ALKBH2, ALS2CL, ANKRD33B, ANTXR2, ANXA3, AP1G2, APCDD1L-DT,
ARHGAP20, ARHGEF3, ARHGEF5, ARMC5, ARRDC4, ARTN, ARVCF, ATF3, ATP13A2, ATP6V0B, AUNIP, AVPI1, B3GALNT2, B3GNT2, BAIAP2L1, BBC3, BCL3, BCL6, BHLHE40, BIN1, BMP2, BMP4, BPGM, BRIX1, BTG2,
BYSL, C6orf141, C8orf58, CA13, CACNB1, CCDC43, CCN4, CCT6A2P, CDC42EP2, CDCP1, CDO1, CHAC1, CHRNA5, CHST3, CITED2, CLDN1, CLSTN3, CMBL, CNOT7, COL4A1, COQ8A, CORO1A, CPEB2, CROT, CSKMT,
CSRNP3, CTSC, CXCL1, CYP26B1, CYP2S1, CYP39A1, CYRIB, DANCR, DAPK2, DBN1, DDIT4, DDIT4L, DDR1, DDX19B, DDX51, DEF6, DGKA, DHRS3, DHRS7, DHX33, DIO2, DKK2, DLEU7-AS1, DLK2, DLL4,
DLX2, DMAC2L, DNAJC6, DOCK9, DPH7, DSP, DTX4, DUSP4, DUSP6, ECE2, EDN1, EFNB1, EFNB2, EMX2, ENC1, ENDOD1, EPHB4, EPHB6, EPS8L2, ERN1, EXOSC5, F2RL1, FABP5, FAM107B, FAM162A,
FAS, FASN, FDXR, FHDC1, FHL2, FHOD3, FKBP4, FLRT3, FNBP1L, FSD1, FZD8, GADD45A, GAS5, GCAT, GCLC, GCSH, GDF15, GDF5, GDNF, GFOD1, GFUS, GGCT, GGT5, GLCCI1, GNG11,
GOLGA8A, GOLGA8B, GPAT3, GPCPD1, GPRC5A, GPRC5B, GRAMD2B, GRWD1, GSR, GSTO2, HACD2, HAS2, HEBP1, HES1, HOXA3, HOXA6, HOXA9, HPSE, HS6ST1, HSD17B2, HSPA4L, HSPD1, HTR1B, ICAM1, IFFO2,
IGFBP5, IL15RA, IL6, INKA2, INKA2-AS1, INSIG1, IRF2BP2, ISCU, ISL1, ISL2, ISM1, ITGA6, ITPRID2, JAG1, JPT1, JUP, KANTR, KAT2A, KCNH1, KCNK1, KCNMB4, KCTD14, KIF21A, KISS1, KLHL5,
KRT18, KRT19, KRT34, KRT7, LAMC2, LAYN, LDAF1, LGALSL, LIFR, LINC00452, LINC00665, LINC00839, LINC02844, LIPA, LIPG, LPAR2, LPCAT4, LRATD1, LRATD2, LRRC1, LRRN3, LYN, MAB21L1, MAMDC4, MAP3K1,
MAPK6, MBOAT1, MCTP2, MDM2, MEF2C, MEST, MFAP2, MGARP, MIR3189, MIR4449, MIR4664, MIR584, MLF1, MOSPD2, MRPS35, MRTO4, MSX1, MT1E, NAA16, NAMPT, NCOA7, NCR3LG1, NEDD4L, NETO1, NFE2L3,
NFKBIZ, NNMT, NOB1, NOP16, NOP56, NOS1AP, NPC1, NT5C3A, NTF3, NUDT4, ODC1, OGFRL1, OLFML2B, ORC2, OSBPL7, OTUD3, PAPPA, PAPSS2, PARD6B, PAWR, PDCD2L, PDE4B, PDE4D, PDK1, PEG10,
PEX5, PGAP1, PGF, PGM1, PGRMC2, PHF10, PHLDA3, PHLDB2, PHLDB3, PHTF2, PICK1, PIDD1, PIGH, PIM1, PIM2, PIP4K2C, PKIA, PLA2G3, PLAU, PLCD3, PLCXD2, PLEKHA6, PLEKHA8, PLEKHF2, PLEKHG1,
PLEKHG3, PLEKHH3, PLK2, PLPP2, PLS1, PLXNB3, PMAIP1, POLB, POLR1D, POLR2H, PPM1D, PPME1, PPP1R13L, PPT1, PRDM1, PRDM8, PRKCD, PRKX, PSAT1, PSTPIP2, PTGER4, PTGS2, PTPN2, PTTG1IP, PVR,
PYROXD1, RAB11FIP1, RAB12, RABGGTA, RASD1, RASSF2, RASSF7, RBAK, RCC1, RCL1, RDH10, RFK, RHOD, RHOF, RIPK4, RNF122, RNU6-2, RNU6-450P, RNVU1-21, RNVU1-22, RPS6KA1, RRP12, RRS1, SACK1B, SCARB1,
SDC1, SEC11C, SEMA4B, SERBP1, SERPINB7, SERTAD4, SESN1, SESN2, SFN, SGIP1, SGTB, SH3BP1, SH3TC2, SHB, SHC4, SINHCAF, SIRAL2, SKP2, SLC16A1, SLC16A3, SLC1A1, SLC22A15, SLC26A6, SLC2A1, SLC30A1,
SLC35F2, SLC38A5, SLC39A8, SLC4A11, SLC66A1LP, SLC67A2, SLC7A11, SLC7A5, SLCO2A1, SMAD7, SMIM43, SMOX, SNCAIP, SNHG12, SNHG15, SNHG17, SNHG20, SNHG25, SNHG3, SNHG7, SNORA13, SNORA26, SNORA57, SNORD104, SNORD42B,
SNTG1, SOWAHC, SOX9, STBD1, STK26, STRA6, STXBP1, SULF2, SUSD6, SV2A, SVEP1, SYBU, TACSTD2, TBC1D2, TEAD4, TES, TFAM, TGFB2, TGM2, THBS3, THSD1, TIGAR, TINAGL1, TLE4, TMEM68,
TNFAIP2, TNFRSF10A, TNFRSF10B, TNFRSF11B, TNFRSF21, TNIP1, TOB1, TOP1MT, TPD52, TRAF4, TRIB1, TRIB3, TSKU, TTC39B, TUBA4A, TUFT1, TWNK, ULBP3, ULK3, UPP1, VDAC2, VEGFA, VILL, VLDLR, VWA5A,
WDR35, WDR43, WNK4, WNT5A, WNT9A, WWC1, XDH, YOD1, ZDHHC8BP, ZNF286A, ZNF296, ZNF33B, ZNF365, ZNF419, ZNF443, ZNF462, ZNF57, ZNF578, ZNF596, ZNF625, ZNF682, ZNF708, ZNF789, ZNF823, ZNF841,
ZNF92

Down-regulated or lower (592):
A2M, ABHD12, ABHD15, ABHD2, ABHD8, ABLIM3, ABR, ACAD9, ACBD5, ACCS, ACE, ACP3, ACSL4, ACVR1, ACYP2, ADAMTSL1, AGFG1, AHCYL2, AKT3, ALDH3B1, ALDH6A1, ANGPTL2, ANKRD13C-DT, ANKRD26, ANO4,
ANXA11, AP1G2-AS1, AP3D1, APEX2, APIP, APLF, APLP2, APOBEC3F, APOBEC3G, APOL3, ARAP1, ARFIP1, ARHGAP22, ARHGEF18, ARPIN, ARPIN-AP3S2, ARRDC1-AS1, ASPH, ATE1OSP, ATOSB, ATP11A, ATP2B4, ATP6AP1-DT, ATP8B2, ATPSCKMT,
B3GLCT, B3GNT9, BABAM1, BACE1, BAX, BBS4, BBS9, BCAM, BCKDHB, BDNF, BFAR, BMPR1A, BMPR1B, BMPR2, BOLA1, C11orf68, C16orf86, C1QTNF1, C1QTNF5, C21orf58, C2orf74-DT, C6orf120, CACNA1C-IT2, CAMTA1, CARS1,
CASP12, CCBE1, CCDC167, CCDC34, CCDC93, CCNK, CD58, CD68, CDC5L, CDH11, CDK6, CDKN2D, CEP112, CEP164, CEP170B, CEP70, CERK, CHD1L, CHKB-DT, CHST11, CIAPIN1, CKLF, CKLF-CMTM1, CLCN7, CLHC1,
CLIP4, CLMB, CLPB, CMKLR2, CMYA5, CNN1, CNTN3, COBLL1, COL3A1, COL4A5, COL5A2, CPQ, CPXM1, CSMD2, CSTF3, CTBS, CTF1, CTNND1, CTSO, CYB5D2, CYB5R5, CYLD, CYTH1, CYTOR, DARS2,
DCAF10, DCTN1, DCTN2, DDX60, DEMA1, DENND2B, DERA, DET1, DIP2A, DIRAS1, DNAH5, DOCK4, DOCK6, DOP1B, DPP3-DT, DPP4-DT, DRC9, DSN1, DST, DTNA, DYNLT5, ECPAS, EDIL3, EEFSEC, EGFL7,
EGR1, EID2B, ELOVL2, EME2, ENDOV, ENOX2, ENTPD4, EPHB1, ERAP1, ERC1, ERCC1, ETFRF1, EVL, EXOC7, EZH2, FAM120AOS, FAM120B, FAM168A, FAM171B, FANCB, FARS2, FBF1, FBN2, FBXO8, FER,
FES, FIGN, FKBP3, FMC1, FNBP1, FNDC10, FNDC4, FOXL1, FOXL2NB, FOXN3-AS1, FOXP1, FPGT, FPGT-TNNI3K, FUZ, FXYD5, GABPB2, GALE, GALNT14, GALNT16, GAPLINC, GBP1, GBP2, GIGYF2, GIHCG, GINS4,
GLI1, GLI2, GOLGA4, GPER1, GPR153, GPR199P, GPRASP2, GPRASP3, GREM2, GSTM1, GSTM2, GSTM4, GUF1, H6PD, HAUS4, HCFC1R1, HCP5, HDAC8, HDAC9, HEMK1, HERC3, HIF3A, HIP1R, HIRIP3, HLCS,
HR, HSPB2, HSPB2-C11orf52, HSPB3, HSPB7, HTATIP2, IAH1, IDNK, IFI35, IFIH1, IFNAR2, IFT172, IFT80, IFT81, IGF1R, IGF2BP2, IKBKB, IMMP2L, INKA1, INPPL1, IQCH-AS1, JAK2, KCTD11, KIAA0319L, KIFAP3,
KIFC2, KLC1, KLF12, KLHDC8B, KLHL22, KLHL27, KPNA1, KRABD2, KRCC1, L1CAM, LASTR, LBX2-AS1, LHPP, LINC00339, LINC00517, LINC00654, LINC01615, LINC01775, LINC01852, LINC02482, LITATS1, LMF1, LMO7-AS1, LNPEP, LOC100130207,
LOC101927727, LOC105369632, LOC642361, LOXL1, LOXL1-AS1, LPP-AS2, LRP5, LRRC15, LRRC32, LRRC51, LRRC75A, LYRM7, LZTS3, MAD1L1, MAGI2, MALT1, MAML2, MAN2C1, MAP3K10, MAP3K11, MAP4K4, MAPKAPK5, MAST2, MATN2, MBNL1-AS1,
MBNL3, MBOAT7, MBTD1, MCM6, MCUB, MDC1, ME3, MEMO1, METTL23, METTL25B, MFAP4, MGST3, MIMS2, MINK1, MIR3181, MIR4435-2HG, MIR4512, MLH3, MMP2, MOV10, MPRIP, MRPS16, MSH2, MTMR1, MTMR12,
MTMR9LP, NAGLU, NBEAL1, NCS1, NDUFB8, NEDD9, NEK9, NEMP2, NETO2, NFKB1, NHSL2, NICN1, NIPAL3, NIT1, NLRP1, NPTN, NRDC, NRP2, NSDHL, NT5DC2, NUDT22, NUP155, NUP35, NUP98, OAS3,
OLFM2, OMA1, OXLD1, PABIR3, PACS2, PAFAH2, PAPLN, PAQR5, PARP14, PARP4, PAX8-AS1, PCCB, PCOTH, PDE4A, PDE7A, PDGFD, PDSS2, PELI3, PHACTR2, PHC1, PHETA2, PHF20L1, PI4K2B, PIGP, PITPNA-AS1,
PITX1-AS1, PLA2G4C, PLD1, PLEKHA4, PLEKHM2, PLS3, PLXNC1, PMF1, PPM1A, PPM1B, PPP1R11, PPP1R14B-AS1, PPP1R15B, PPP2R3A, PPP4R1, PRELP, PRICKLE2, PRKCI, PRR16, PRSS3, PSMB10, PTBP3, PTGS1, PTK2, PTPRD,
PTPRM, PTPRN, PXN-AS1, QSOX2, R3HDM2, RAB11FIP2, RAB3GAP1, RANBP10, RANGAP1, RAP2C-AS1, RASGRP2, RBM43, REEP5, REPS1, REX1BD, RFWD3, RGS4, RHOBTB2, RMI1, RNA5SP283, RNF146, RNF213, RNF214, RNF7, RNFT2,
RORA, RPN2, RPP25L, RPS6KA3, RPUSD2, RXRA, S100PBP, SAMD11, SAMD14, SAMD9L, SCD5, SDCCAG8, SEC23IP, SEC31B, SECTM1, SEMA3A, SFI1, SGCD, SH2B3, SH3D19, SHANK1, SIK3, SIPA1, SIRPA, SIRT2,
SKAP2, SLC12A7, SLC16A13, SLC25A43, SLC26A10P, SLC30A4, SLC38A4, SLC39A11, SLC43A1, SLC66A3, SLC7A14, SLC9A8, SLC9A9, SLIT2, SMARCAD1, SMG5, SMG6, SMIM19, SNAPC5, SNCG, SNPH, SNX17, SNX19, SPIDR, SPOCD1,
SRGAP1, SRP9, SRPX2, SRR, SSBP3, SSC5D, SSH1, SSPN, ST7-OT3, ST7-OT4, ST7L, STAMBP, STEAP3, STX8, STYXL1, SUCLG2, SUGP2, SUSD1, SYT1, TAB1, TAF6, TBC1D16, TBCA, TBL1X, TCTA,
TENM3, THADA, THRA, THTPA, TIMM9, TK1, TM9SF4, TMCO4, TMEM116, TMEM119, TMEM171, TMEM35B, TMEM39B, TMEM42, TMEM71, TNNI3K, TOM1L2, TPD52L2, TRAF3, TRIM24, TRIM25, TRIM56, TRIM69, TRIM7, TRPC1,
TRPC4, TRUB1, TSHZ3, TSPAN31, TTLL1, TTLL3, TTTY14, TUT7, TXNDC12, TYSND1, TZMP1, UBALD1, UBE2H, UBE3B, UBE3C, UBL7-DT, UBR4, UBXN11, UFSP1, UNC13B, UNC50, UQCC2, USP40, USP46-DT, USP9X,
UST, VCAN, VEGFC, VPS29, VPS41, VPS45, VPS52, VPS9D1, WASF2, WASHC3, WASHC4, WBP1, WDR11, WDR20, WDR59, WDR77, WNT5B, WWP2, YBX3, ZBED5-AS1, ZBED8, ZC3H11A, ZC3H18, ZCCHC17, ZDHHC12-DT,
ZDHHC16, ZDHHC21, ZEB1, ZEB2, ZFHX3-AS1, ZFYVE28, ZHX3, ZMIZ2, ZNF25, ZNF280C, ZNF333, ZNF358, ZNF445, ZNF521, ZNF655, ZNF76, ZNF839
